Organism: Homo sapiens
Source: Harmonizome dataset DeepCoverMOA Drug Mechanisms of Action
Set type: drug perturbation
Association: gene-small molecule associations by differential expression of gene following small molecule perturbation
Measurement: protein expression by mass spectrometry

High expression (99):
- HMGCR (3-hydroxy-3-methylglutaryl-CoA reductase)
- HMOX1 (heme oxygenase 1)
- F10 (coagulation factor X)
- FLNC (filamin C)
- HMGCS1 (3-hydroxy-3-methylglutaryl-CoA synthase 1)
- APOB (apolipoprotein B)
- STARD4 (StAR related lipid transfer domain containing 4)
- LAMC2 (laminin subunit gamma 2)
- SMTN (smoothelin)
- NDFIP1 (Nedd4 family interacting protein 1)
- PCSK9 (proprotein convertase subtilisin/kexin type 9)
- BAHCC1 (BAH domain and coiled-coil containing 1)
- SQLE (squalene epoxidase)
- F5 (coagulation factor V)
- FDFT1 (farnesyl-diphosphate farnesyltransferase 1)
- MAP1LC3B2 (microtubule associated protein 1 light chain 3 beta 2)
- IDI1 (isopentenyl-diphosphate delta isomerase 1)
- NDFIP2 (Nedd4 family interacting protein 2)
- CLU (clusterin)
- CDKN1A (cyclin dependent kinase inhibitor 1A)
- NCOA4 (nuclear receptor coactivator 4)
- LDLR (low density lipoprotein receptor)
- GVINP1 (GTPase, very large interferon inducible pseudogene 1)
- CCN1 (cellular communication network factor 1)
- LAPTM4A (lysosomal protein transmembrane 4 alpha)
- APOE (apolipoprotein E)
- ZSCAN29 (zinc finger and SCAN domain containing 29)
- F2 (coagulation factor II, thrombin)
- CCDC158 (coiled-coil domain containing 158)
- LMBRD1 (LMBR1 domain containing 1)
- STX1A (syntaxin 1A)
- HSPA1A (heat shock protein family A (Hsp70) member 1A)
- AURKA (aurora kinase A)
- COL14A1 (collagen type XIV alpha 1 chain)
- HSPA6 (heat shock protein family A (Hsp70) member 6)
- DENND4A (DENN domain containing 4A)
- RWDD2B (RWD domain containing 2B)
- SCD (stearoyl-CoA desaturase)
- CTHRC1 (collagen triple helix repeat containing 1)
- CDCA3 (cell division cycle associated 3)
- CKM (creatine kinase, M-type)
- TNFRSF10D (TNF receptor superfamily member 10d)
- ACTB (actin beta)
- CCN2 (cellular communication network factor 2)
- RNF145 (ring finger protein 145)
- H1-0 (H1.0 linker histone)
- TIMP3 (TIMP metallopeptidase inhibitor 3)
- B4GALT5 (beta-1,4-galactosyltransferase 5)
- BTBD3 (BTB domain containing 3)
- CCNB1 (cyclin B1)
- GTSE1 (G2 and S-phase expressed 1)
- RNF149 (ring finger protein 149)
- CRISPLD2 (cysteine rich secretory protein LCCL domain containing 2)
- TROAP (trophinin associated protein)
- BAG3 (BAG cochaperone 3)
- KDELR1 (KDEL endoplasmic reticulum protein retention receptor 1)
- CYP4F11 (cytochrome P450 family 4 subfamily F member 11)
- CST6 (cystatin E/M)
- SYTL2 (synaptotagmin like 2)
- PRG4 (proteoglycan 4)
- TUBAL3 (tubulin alpha like 3)
- ITM2B (integral membrane protein 2B)
- KDELR2 (KDEL endoplasmic reticulum protein retention receptor 2)
- STK36 (serine/threonine kinase 36)
- CCND1 (cyclin D1)
- ELOVL6 (ELOVL fatty acid elongase 6)
- IGFN1 (immunoglobulin like and fibronectin type III domain containing 1)
- LAMB3 (laminin subunit beta 3)
- PLAUR (plasminogen activator, urokinase receptor)
- HGFAC (HGF activator)
- SERINC3 (serine incorporator 3)
- SESN2 (sestrin 2)
- GCH1 (GTP cyclohydrolase 1)
- SPNS1 (SPNS lysolipid transporter 1, lysophospholipid)
- MLH3 (mutL homolog 3)
- PLK4 (polo like kinase 4)
- IGFBP3 (insulin like growth factor binding protein 3)
- HSPH1 (heat shock protein family H (Hsp110) member 1)
- LAMA3 (laminin subunit alpha 3)
- TNFRSF10B (TNF receptor superfamily member 10b)
- ITM2C (integral membrane protein 2C)
- TAX1BP1 (Tax1 binding protein 1)
- FBXO44 (F-box protein 44)
- RNASE4 (ribonuclease A family member 4)
- AURKB (aurora kinase B)
- SERAC1 (serine active site containing 1)
- COL13A1 (collagen type XIII alpha 1 chain)
- ZCCHC10 (zinc finger CCHC-type containing 10)
- VTN (vitronectin)
- FRS2 (fibroblast growth factor receptor substrate 2)
- OGFRL1 (opioid growth factor receptor like 1)
- CHAC2 (ChaC glutathione specific gamma-glutamylcyclotransferase 2)
- UBE2C (ubiquitin conjugating enzyme E2 C)
- TACC3 (transforming acidic coiled-coil containing protein 3)
- ZNF544 (zinc finger protein 544)
- POTEE (POTE ankyrin domain family member E)
- HMMR (hyaluronan mediated motility receptor)
- ABHD3 (abhydrolase domain containing 3, phospholipase)
- CCNA2 (cyclin A2)

Low expression (99):
- FGG (fibrinogen gamma chain)
- CEP112 (centrosomal protein 112)
- POF1B (POF1B actin binding protein)
- CCDC112 (coiled-coil domain containing 112)
- NCKAP1L (NCK associated protein 1 like)
- TRIM29 (tripartite motif containing 29)
- SRD5A3 (steroid 5 alpha-reductase 3)
- ADCY6 (adenylate cyclase 6)
- KIAA1210 (KIAA1210)
- ANKRD26 (ankyrin repeat domain 26)
- EPHA1 (EPH receptor A1)
- ANKRD36 (ankyrin repeat domain 36)
- MCM9 (minichromosome maintenance 9 homologous recombination repair factor)
- ITFG2 (integrin alpha FG-GAP repeat containing 2)
- PSMC1 (proteasome 26S subunit, ATPase 1)
- RGN (regucalcin)
- TTN (titin)
- DES (desmin)
- ARHGDIB (Rho GDP dissociation inhibitor beta)
- GREB1 (growth regulating estrogen receptor binding 1)
- IFT22 (intraflagellar transport 22)
- AARS1 (alanyl-tRNA synthetase 1)
- LRFN4 (leucine rich repeat and fibronectin type III domain containing 4)
- B2M (beta-2-microglobulin)
- FZD1 (frizzled class receptor 1)
- ITGAM (integrin subunit alpha M)
- KMT2B (lysine methyltransferase 2B)
- ZBED8 (zinc finger BED-type containing 8)
- CHAC1 (ChaC glutathione specific gamma-glutamylcyclotransferase 1)
- ADSS1 (adenylosuccinate synthase 1)
- CDK18 (cyclin dependent kinase 18)
- NFYB (nuclear transcription factor Y subunit beta)
- SLC3A2 (solute carrier family 3 member 2)
- METTL22 (methyltransferase 22, Kin17 lysine)
- POMP (proteasome maturation protein)
- FGB (fibrinogen beta chain)
- RAB6D (RAB6D, member RAS oncogene family)
- SF1 (splicing factor 1)
- COA5 (cytochrome c oxidase assembly factor 5)
- SEPTIN7 (septin 7)
- DCHS2 (dachsous cadherin-related 2)
- MPC2 (mitochondrial pyruvate carrier 2)
- PRODH (proline dehydrogenase 1)
- SOX12 (SRY-box transcription factor 12)
- C12orf57 (chromosome 12 open reading frame 57)
- ADGRF1 (adhesion G protein-coupled receptor F1)
- MTARC2 (mitochondrial amidoxime reducing component 2)
- ANTKMT (adenine nucleotide translocase lysine methyltransferase)
- TMEM263 (transmembrane protein 263)
- CYB5D2 (cytochrome b5 domain containing 2)
- UBE2D3 (ubiquitin conjugating enzyme E2 D3)
- PCK2 (phosphoenolpyruvate carboxykinase 2, mitochondrial)
- RETREG1 (reticulophagy regulator 1)
- GPT2 (glutamic--pyruvic transaminase 2)
- DHRS4L1 (dehydrogenase/reductase 4 like 1 (pseudogene))
- LTBP1 (latent transforming growth factor beta binding protein 1)
- SH2B2 (SH2B adaptor protein 2)
- ABCD4 (ATP binding cassette subfamily D member 4)
- ZNRF1 (zinc and ring finger 1)
- BCAM (basal cell adhesion molecule (Lutheran blood group))
- VIM (vimentin)
- CASP10 (caspase 10)
- ARL13B (ARF like GTPase 13B)
- FOXRED2 (FAD dependent oxidoreductase domain containing 2)
- HSH2D (hematopoietic SH2 domain containing)
- PDSS2 (decaprenyl diphosphate synthase subunit 2)
- HINT2 (histidine triad nucleotide binding protein 2)
- HPSE (heparanase)
- BOD1 (biorientation of chromosomes in cell division 1)
- MT-CO1 (mitochondrially encoded cytochrome c oxidase I)
- ZNF397 (zinc finger protein 397)
- ST3GAL4 (ST3 beta-galactoside alpha-2,3-sialyltransferase 4)
- COL5A1 (collagen type V alpha 1 chain)
- BLOC1S5 (biogenesis of lysosomal organelles complex 1 subunit 5)
- SEZ6L2 (seizure related 6 homolog like 2)
- ZNF3 (zinc finger protein 3)
- TDRD9 (tudor domain containing 9)
- PTPN9 (protein tyrosine phosphatase non-receptor type 9)
- RPE (ribulose-5-phosphate-3-epimerase)
- DDT (D-dopachrome tautomerase)
- ENTREP3 (endosomal transmembrane epsin interactor 3)
- HNRNPU (heterogeneous nuclear ribonucleoprotein U)
- KLHDC8B (kelch domain containing 8B)
- ICMT (isoprenylcysteine carboxyl methyltransferase)
- PEX26 (peroxisomal biogenesis factor 26)
- VMP1 (vacuole membrane protein 1)
- MLX (MAX dimerization protein MLX)
- SLC7A11 (solute carrier family 7 member 11)
- SRR (serine racemase)
- SLC1A4 (solute carrier family 1 member 4)
- DPH6 (diphthamine biosynthesis 6)
- DCAF10 (DDB1 and CUL4 associated factor 10)
- TRMT112 (tRNA methyltransferase activator subunit 11-2)
- SLC39A11 (solute carrier family 39 member 11)
- RAB26 (RAB26, member RAS oncogene family)
- CREG1 (cellular repressor of E1A stimulated genes 1)
- SELENOW (selenoprotein W)
- ZNF672 (zinc finger protein 672)
- VSIG10 (V-set and immunoglobulin domain containing 10)

Gene list: LDN-192960
Link: https://pubchem.ncbi.nlm.nih.gov/compound/53390843
